Organism: Homo sapiens
Source: Enrichr library LINCS L1000 Chem Pert
Set type: genes differentially expressed after treatment with a drug or compound
Resource: https://clue.io/

Up-regulated or higher (17):
- MLEC (malectin)
- NPHP4 (nephrocystin 4)
- PMP22 (peripheral myelin protein 22)
- ST3GAL6 (ST3 beta-galactoside alpha-2,3-sialyltransferase 6)
- FLJ42627 (uncharacterized LOC645644)
- PNLIPRP2 (pancreatic lipase related protein 2 (gene/pseudogene))
- ATP2B1 (ATPase plasma membrane Ca2+ transporting 1)
- ACO2 (aconitase 2)
- OR1D2 (olfactory receptor family 1 subfamily D member 2)
- WDR83OS (WD repeat domain 83 opposite strand)
- EPS8 (EGFR pathway substrate 8, signaling adaptor)
- ADH5 (alcohol dehydrogenase 5 (class III), chi polypeptide)
- NR2F6 (nuclear receptor subfamily 2 group F member 6)
- ITGB3 (integrin subunit beta 3)
- PMPCA (peptidase, mitochondrial processing subunit alpha)
- AASS (aminoadipate-semialdehyde synthase)
- PDGFRA (platelet derived growth factor receptor alpha)

Down-regulated or lower (7):
DIPK2B, FBXO11, ATF1, ARHGAP28, DLEC1, NPRL3, HNRNPH3

Set: CPC001 PC3 24H-BRD-K62310379 (fluticasone propionate)-10.0
